Organism: Homo sapiens
Source: Enrichr library L1000 Kinase and GPCR Perturbations
Set type: genes differentially expressed after knockdown, knockout, mutation or overexpression of the named gene
Resource: https://clue.io/

Up-regulated or higher (300):
DGCR5, RPE65, GRM8, PDGFD, FBXO22, NOP16, TAS2R9, TRPC6, SMG7-AS1, TXNL1, LOC100130741, AIPL1, METTL1, CACNB1, ARHGEF15, RAB9BP1, POLG, HYDIN, CACNA1E, AQP1, CHML, N4BP1, ZSCAN5A, ANKRA2, FBXW10B,
FERRY3, DDX28, H4C13, RBM26, GDAP1, DNAH17, CSF3, TMSB4Y, LOC57399, MTRF1, ZNF586, KL, SRD5A3, ITGAM, YIPF4, PECR, GABARAPL3, INSIG1, VAC14, TRAPPC2L, NUS1P3, ZNF407, AP4E1, LOC100294145, RAB20,
MLLT3, GCKR, SPDEF, ZNF711, ZNF668, ABCD4, CALCR, NRAP, OR2W1, ESS2, EXT1, CIDEA, H2AC4, ANO2, SSH3, HRH2, POM121L2, BTK, TLL1, ZNF214, PRDM10, GEMIN7, RGS6, HPS6, LOC100134713,
XIAP, WBP4, TXNRD2, LRRC15, STYK1, NR4A1, PAFAH2, ZNF217, SYT12, ETFDH, BEST2, NEU3, DOC2B, TMEM238L, PHF14, GGA2, MED25, EEA1, ZNF613, POP7, ZNF79, LPCAT3, ZNF556, ZBTB1, MYCNOS,
JPH2, SOX13, NPY2R, GPR21, FBXO4, ARSD, KCNS1, GPLD1, HHIPL2, SLBP, CDC14A, H2BC13, SLC38A3, CTAGE11P, MYOZ3, CELA3A, CCL11, ARHGAP11A, KLRG1, C19orf73, ZXDC, GPRASP3, CRYZL1, EPS8L1, RNASEL,
SIRT4, MYO7B, UCP1, CAMKV, PKD2L2, KLF8, FLJ20712, PROP1, CASQ2, FEZF2, TRIM27, REM1, DHODH, CPN2, MUC2, SLC15A3, TNFSF18, PECAM1, OCEL1, CACNA1B, TBR1, LTB4R2, DELE1, DUSP9, ZNF76,
H4C2, FASTKD2, LOC400084, EML2, ATP10D, TBC1D29P, ZCCHC2, ZMYM1, DRP2, RLN2, SMC3, ERN1, ANGPT2, LOC100288594, PPP1R14D, CLOCK, UCHL5, TONSL, RNASEH2B, RARG, FZD4, PRDM14, DRICH1, VRTN, LLPH,
IBSP, NR2E3, SIGLEC8, ADARB1, ARSF, TRPM1, RFPL1S, KCNJ5, CSF1, LEP, H4C8, FAM186A, ZNF749, ALX3, DNAJC28, TXNRD1, MTRF1L, GMFG, IFNA6, TBX5, PDE1C, TAF1, LETM1, MAD2L1BP, TTC13,
KRT83, HRG, EPX, CRTAC1, PPIAL4A, LRRC41, LCN1, KDM4A, PLXNB3, CCNP, NPR3, SCN3B, GP6, CHST5, OXCT2, WIF1, TTYH1, FOXG1, BTC, FLJ13224, NDUFV2, ZFAND5, NMD3, CCR3, MMP27,
PDCD2, LATS1, HIGD1B, RPS3A, SLC7A4, SLC17A4, LOC100129361, BMP7, TPO, ANAPC10, ITPKA, GRM5, RNF185, LCOR, ANKRD26, A4GNT, MED6, S100A1, VPS4B, STXBP5L, ZNF614, OPRK1, GAB1, C22orf46P, SSTR3,
BFAR, NPM1, HTR2A, CCKAR, CADPS, TRMU, AMPD1, PVT1, LAMA2, MAP3K10, PCDHB6, EDC3, SLC30A4, PARP6, HEATR1, GPR68, SLC22A7, DOP1A, MAGOH, TRIP11, JMJD4, AGAP2, ENTREP2, RHEB, PAPOLA,
DNAJC15, NXPH3, KRABD4, SIL1, ATP7A, VGLL1, LRRC37BP1, NOP14-AS1, KLHL23, OVOL2, LOC729164, ZBTB22, LOXL3, CASP5, TYMP, TRIM23, ZNF442, CXCL3, SLC19A4P, TUB, SQSTM1, TGIF2, RPL9, VAV2, ITGB1

Down-regulated or lower (300):
OR2F1, P2RY10, C2orf42, SACS, TP53, CABP2, KIF14, CA10, ATP2C1, PSG1, NIN, KCNMA1, ATG101, RPS19, PPP4R1, RPL13A, TLE6, UBTD1, RPN1, RTCB, TM4SF20, SLK, HEYL, PCBD1, SGF29,
IL18, SLC25A44, CDK5R2, BRMS1, TRIP10, CD151, MYO6, CORO7, ANP32A, DMWD, MIF, AP2A2, ACTR1A, BORCS6, SIRAL2, WSB2, GPATCH3, ZNF783, MICU1, SYNGR3, FSHR, RAB22A, ATR, CMTM6, BECN1,
KAT5, COPZ1, MCM5, ITGA10, PRMT1, FOXJ3, KRT3, PHF7, ADAM17, ABCA3, TUBA3C, NCOA3, MALT1, KDM6B, PRKCSH, MKRN3, ADNP2, POLR3D, RPA1, CAMSAP1, RBM14, TM9SF3, MSH6, FXYD2, UAP1L1,
TIAL1, ATP6V0A4, FANCI, NOS1AP, TRIM5, ZDHHC13, ZNF506, SLC25A11, IL36G, POLR2L, IHH, CLCC1, MTHFR, C1orf159, CHD3, MBL1P, MLEC, AGFG2, PSMA3, ATP7B, DPYSL4, IRGC, CCNB1, METAP1, BRCC3,
ODF1, RNF126, SIRT1, ENG, HIF1AN, ADAM19, BCOR, IL15, NRSN2, NCOA1, PSMB5, PHAF1, PDLIM7, RASSF7, CCDC7, UBE4A, RPS12, GPR25, FBXO24, EMC7, RAB11FIP5, NFE2L1, LOC100129648, EML3, TMEM176B,
RXYLT1, CDHR5, HAVCR1, FLJ11710, SF3A1, PIGQ, TOR1AIP1, CDC42EP2, LINC00342, PARD3, DGKQ, EXTL3, HNRNPUL2, PSAP, PAN2, TMEM222, ANKRD10, SETBP1, DSG1, ATG16L1, POLR3F, PREB, TFE3, RPL19, HSD17B11,
HNF4G, GGT1, RAB3B, ORAI2, IL26, TNK2, GRAMD4, CLCNKB, KRTAP5-9, USP7, CSNK1G2, NKX2-2, PLA2G4A, TSSC4, SENP3, PIWIL2, CYFIP2, HS3ST1, AGA, SUV39H1, HIPK3, ADCY8, CDC20, TAOK2, RALGPS1,
TUBA1C, FNDC8, ACTN4, TFEC, CCDC28B, IL36A, NKTR, TBC1D2, ARHGAP19, OGFOD2, NPTXR, B3GAT3, CLDN9, PLSCR3, CRY2, ELAVL1, POFUT2, NISCH, RFC2, GYS2, HSPA8, CADM4, NCLN, FUBP3, PKD2L1,
MORC4, TBC1D13, PUF60, MAP3K4, NABP2, TMEM127, RAB3A, RNF220, RNPS1, MRPS34, KDM3B, INSL6, SYTL2, DMAC2, ZNF609, HNF1B, EHD1, SLC37A4, SVEP1, UBOX5, ACTG1, PLPPR3, ANXA1, STAMBPL1, AMH,
NPLOC4, TP53TG5, NIPSNAP1, BLMH, NAGLU, TPMT, GPD2, COX11, APBB1, MED16, PHLDB1, ZNF532, MEX3D, NCAPG2, PHC2, LAMA1, KDM5B, POU3F4, OSBPL10, ABCB9, SPPL2B, GDF15, TSSK1B, IZUMO4, HABP4,
SGPL1, H2AC14, EGOT, PLEKHM1, FEM1C, SLC16A4, TNFSF12, DDHD2, TOM1, GBX2, CDR2L, CENPA, FGF2, OR1F2P, CNN2, PRCP, NUP155, STK39, SET, NBPF10, PLA2G3, JUNB, ATP8A2, OR3A2, GGA3,
SPDL1, PLOD1, WDR1, GAS8-AS1, DOCK5, ZNF276, VWA7, CNOT8, LMF2, PYGB, HRAS, CALCOCO2, LSM3, ECE1, PCDHA2, DTX2, CHSY1, LRRC61, OXR1, TOLLIP, ADAM20, TLE4, MACROH2A2, TYRO3, CENPB

Set: DAPK3 knockdown 96h A549
